Organism: Homo sapiens
Source: CM4AI KOLF21J CRISPRi Gene Perturbation Atlas, Harmonizome

Up-regulated genes (167):
ABCA13, ABRACL, ACRBP, AKAIN1, AKR7A2, ALDH1A1, AMER2, APOBEC4, ARL16, ATP13A3, BCL2L15, BPIFB4, BSND, BSX, C4BPA, CACNG3, CCDC197, CD86, CD8A, CDH5, CEBPE, CFAP206, CFHR3, CLEC12A, CLEC7A,
CLRN2, CNOT1, COLGALT1, COX7C, CPNE3, CTAGE4, CYP2C18, DBH, DCAF8L2, DGCR6, DMRT3, DNAAF6, DNAJB13, DNAJC5G, DOK2, DSG3, EEF1A1, EPHA8, ERICH6B, ERN1, EVI2A, FAM25A, FAM3D, FAM9B, FETUB,
FGF4, FGF9, FOXB1, FZD3, GAD1, GAL3ST2, GAPDHS, GCKR, GCNT3, GFAP, GFRA4, GLIPR1L2, GMPS, GNA13, GNA15, GSTA2, H1-8, HAND2, HAO2, HES4, HM13, HMGN1, IFITM5, IGFL2, IGFL3,
IHO1, IL17D, IL23R, KCNT1, KIF20B, LARP6, LCP2, LIN7A, LMO1, LOC124900192, LRPAP1, LTF, LYL1, MAMLD1, MASP2, MEX3A, MIIP, MSRB3, MTCL3, MUC20, NAT2, NCKAP1, NT5C1B, NT5C3B, OAS2,
OR10A2, OR9Q1, OTOA, OVOL1, OXGR1, P2RX6, PARP9, PAX9, PCDHGB4, PHOSPHO1, PIK3CD, PLAC8, PLCZ1, PPHLN1, PRRT1B, PSKH2, RGSL1, RPS10, RPS15A, RSPO3, RTCA, SCN3B, SELE, SERPINE1, SETBP1,
SH2D4B, SIRPB1, SKIC8, SLC10A2, SLC22A6, SLC25A45, SLC38A3, SLC6A2, SLCO1B1, SMIM36, SMPD3, SP8, SPHK1, STKLD1, SUN3, TAF13, TAF9, TALDO1, TEKTL1, TERF1, TGM3, TICAM1, TIE1, TMCC2, TMEM244,
TMEM45B, TPPP2, TSKS, TSPYL6, TTC9B, UBA7, UPK1A, USF3, VAX2, XAF1, XIRP2, XRCC2, ZBTB16, ZC3H7B, ZNF132, ZNF425, ZNF474

Silenced gene: ZNF439
